# CPC006 THP1 6H-l-sulforophane-10.0

Organism: Homo sapiens
Source: Enrichr library LINCS L1000 Chem Pert
Set type: genes differentially expressed after treatment with a drug or compound
Resource: https://clue.io/

Up-regulated or higher (44):
- AMZ2 (archaelysin family metallopeptidase 2)
- HLTF (helicase like transcription factor)
- COMMD4 (COMM domain containing 4)
- KNOP1 (lysine rich nucleolar protein 1)
- PHGDH (phosphoglycerate dehydrogenase)
- ABCF2 (ATP binding cassette subfamily F member 2)
- LIMK2 (LIM domain kinase 2)
- DNPH1 (2'-deoxynucleoside 5'-phosphate N-hydrolase 1)
- KCNK15 (potassium two pore domain channel subfamily K member 15)
- ARL3 (ARF like GTPase 3)
- PTK2B (protein tyrosine kinase 2 beta)
- EAF2 (ELL associated factor 2)
- SEC61A2 (SEC61 translocon subunit alpha 2)
- PRKX (protein kinase cAMP-dependent X-linked catalytic subunit)
- IPPK (inositol-pentakisphosphate 2-kinase)
- DOCK2 (dedicator of cytokinesis 2)
- NSUN5 (NOP2/Sun RNA methyltransferase 5)
- ING1 (inhibitor of growth family member 1)
- BTD (biotinidase)
- SNTB2 (syntrophin beta 2)
- TAPBPL (TAP binding protein like)
- CCHCR1 (coiled-coil alpha-helical rod protein 1)
- SYNGR3 (synaptogyrin 3)
- HSPH1 (heat shock protein family H (Hsp110) member 1)
- DTNB (dystrobrevin beta)
- SACM1L (SAC1 like phosphatidylinositide phosphatase)
- EIF3M (eukaryotic translation initiation factor 3 subunit M)
- DPY19L2P2 (DPY19L2 pseudogene 2)
- ALPK1 (alpha kinase 1)
- CYLD (CYLD lysine 63 deubiquitinase)
- AP1M2 (adaptor related protein complex 1 subunit mu 2)
- AKAP8L (A-kinase anchoring protein 8 like)
- RASGRF1 (Ras protein specific guanine nucleotide releasing factor 1)
- RITA1 (RBPJ interacting and tubulin associated 1)
- JUN (Jun proto-oncogene, AP-1 transcription factor subunit)
- MVB12B (multivesicular body subunit 12B)
- ADRA1A (adrenoceptor alpha 1A)
- CDC42 (cell division cycle 42)
- PGRMC1 (progesterone receptor membrane component 1)
- ARID4B (AT-rich interaction domain 4B)
- DICER1 (dicer 1, ribonuclease III)
- INF2 (inverted formin 2)
- CEP97 (centrosomal protein 97)
- BCKDHB (branched chain keto acid dehydrogenase E1 subunit beta)

Down-regulated or lower (63):
ZNHIT3 OPRM1 URI1 SPEN STUM ZNHIT2 ZNF821 DNTTIP2 TMT1A ATP6V0C ZPBP ZSCAN16 PAIP1 CD55 ZNF783 LMF2 TEX41 EPS8L1 ST6GAL1 ZNHIT6 PARM1 ZNF83 NPHS1 CAMK2A LPGAT1
CYP3A43 ZSCAN12 ZNF839 CEP170 WDR83OS CPNE3 MTMR7 ZNF33B AAK1 ARHGAP28 OPLAH ACAA1 FERMT2 CEACAM1 BAHD1 ZNF787 HTR2C KCNQ1 ZNF79 DDX6 BAZ1B AMPH PLXND1 NUMA1 CMPK1
ZZEF1 EPB41L1 IVNS1ABP CLDN14 IFNA2 LAMB4 HEY1 PEA15 EIF4B SLC26A1 ZNF862 ZYX BID
